Organism: Homo sapiens
Source: Enrichr library LINCS L1000 Chem Pert
Set type: genes differentially expressed after treatment with a drug or compound
Resource: https://clue.io/

Up-regulated or higher (35):
AKAP12, AKR1B10, ARHGAP29, CEMIP, CNN3, COL21A1, CREG1, EMX2, FABP5, FST, GSTZ1, H2AC6, H2BC12, H2BC5, HPGD, ITGA6, KCNMA1, KLF4, KRT23, LOC100505650, MTSS1, NFATC3, PEG10, PKP2, PRG2,
RAB11FIP2, RELN, RPS4Y1, SCGB1D2, SCGB2A1, SHB, SPRY1, SRPX, STAT3, STXBP6

Down-regulated or lower (58):
- CLU (clusterin)
- GBP2 (guanylate binding protein 2)
- LIMCH1 (LIM and calponin homology domains 1)
- RASGRP1 (RAS guanyl releasing protein 1)
- CD2 (CD2 molecule)
- IGLJ3 (immunoglobulin lambda joining 3)
- CCL2 (C-C motif chemokine ligand 2)
- NKX3-1 (NK3 homeobox 1)
- IGKV1-5 (immunoglobulin kappa variable 1-5)
- EGF (epidermal growth factor)
- GZMB (granzyme B)
- NREP (neuronal regeneration related protein)
- IGL (immunoglobulin lambda locus)
- CCL5 (C-C motif chemokine ligand 5)
- FCGR1BP (Fc gamma receptor Ib, pseudogene)
- GLUL (glutamate-ammonia ligase)
- CTSS (cathepsin S)
- TNFAIP3 (TNF alpha induced protein 3)
- IL2RG (interleukin 2 receptor subunit gamma)
- CD38 (CD38 molecule)
- IL7R (interleukin 7 receptor)
- ICAM1 (intercellular adhesion molecule 1)
- CXCL10 (C-X-C motif chemokine ligand 10)
- BMP2 (bone morphogenetic protein 2)
- LGALS3BP (galectin 3 binding protein)
- NFKBIA (NFKB inhibitor alpha)
- RGS5 (regulator of G protein signaling 5)
- RBPMS (RNA binding protein, mRNA processing factor)
- MAFB (MAF bZIP transcription factor B)
- TNFAIP6 (TNF alpha induced protein 6)
- CXCL11 (C-X-C motif chemokine ligand 11)
- FABP7 (fatty acid binding protein 7)
- POSTN (periostin)
- SH2D1A (SH2 domain containing 1A)
- GBP1 (guanylate binding protein 1)
- TPM4 (tropomyosin 4)
- ACAA2 (acetyl-CoA acyltransferase 2)
- TPM2 (tropomyosin 2)
- PAN2 (poly(A) specific ribonuclease subunit PAN2)
- JCHAIN (joining chain of multimeric IgA and IgM)
- IGHM (immunoglobulin heavy constant mu)
- RAD23B (RAD23 nucleotide excision repair protein B)
- PYCR1 (pyrroline-5-carboxylate reductase 1)
- CCL8 (C-C motif chemokine ligand 8)
- XPO7 (exportin 7)
- NTRK2 (neurotrophic receptor tyrosine kinase 2)
- CSGALNACT1 (chondroitin sulfate N-acetylgalactosaminyltransferase 1)
- PRF1 (perforin 1)
- TRBC1 (T cell receptor beta constant 1)
- CXCL9 (C-X-C motif chemokine ligand 9)
- YWHAE (tyrosine 3-monooxygenase/tryptophan 5-monooxygenase activation protein epsilon)
- ADGRE5 (adhesion G protein-coupled receptor E5)
- GZMA (granzyme A)
- SLC25A37 (solute carrier family 25 member 37)
- IGKC (immunoglobulin kappa constant)
- ERAP2 (endoplasmic reticulum aminopeptidase 2)
- HSD11B1 (hydroxysteroid 11-beta dehydrogenase 1)
- GATA3 (GATA binding protein 3)

Gene list: LJP008 HA1E 24H-(-)-JQ1-10
